Cell-essential genes in SK-N-BE(2)
Homo sapiens, BioGRID ORCS

To identify gene hits at an FDR < 0.05, ORCS estimated FDRs for the CERES Avana dataset using customized gold-standard positive and negative sets of genes. The custom positive set included genes essential in at least 90% of cell lines in both the CERES Avana dataset (PMID:29083409) and the 10 lines included in Bertomeu et al. (PMID:29038160). The custom negative set included genes essential in zero cell lines from one of the two datasets and in <=10% of the other dataset.

Cells: SK-N-BE(2) (Neuroblastoma Cell Line)
Setup: Timecourse, 21 Days
Phenotype: cell proliferation
Library: Avana (CRISPRn, knockout, Cas9)
Format: Pool, negative selection
Genes scored: 17670
Analysis: CERES
Hit criterion: Score.2 (FDR) < 0.05
Study: Meyers RM (2017), PMID 29083409

Hits (1982):
WEE1 SNRPD1 TBC1D3C PSMB3 RBM22 YARS1 TXNL4A BUB3 HAUS1 MED11 PSMA1 YRDC POLR2L PSMA6 EIF2S1 ANKLE2 PSMD14 FARSB PAFAH1B1 SNRNP200 RPS20 RAN NARS1 CDC123 RPL9
RPL5 RPL12 MAK16 DONSON LSM2 RPS11 COPA POLR1C PRELID1 PSMA3 SS18L2 PSMD7 PRPF19 NUF2 RPL23 SYS1 RPS29 DBR1 SF1 POLR3A SNRPF CDCA8 GTF2B ATP6V0C TRNT1
KPNB1 POLR2I VCP DDX55 RUVBL1 DDB1 RABGGTB CDC45 ZMAT2 PSMA5 GINS2 TOP2A NDC80 LUC7L3 POLR2J NUP93 SRSF2 COPB1 SNAPC1 CDC23 BUD31 SARS1 ESPL1 CDC5L RPL18
SAP30BP RPA1 FCF1 PHF5A SF3A1 RACK1 MASTL ETF1 CCT3 ANAPC11 RAD21 POLR2B SNW1 RPP21 MTBP RPL37 GUK1 POLE2 NIP7 RNGTT DHX8 DPAGT1 COPB2 ALG11 DHX37
CDK1 TARS1 PCNA TRAPPC1 CTCF PSMB6 XRCC6 CLNS1A RPS9 POLR2A URB1 BIRC5 WDR43 RRM1 CDC27 DYNLRB1 TRMT112 AARS1 LYRM4 ATP2A2 DDX56 EEF2 CDC16 VPS25 RPAIN
POLR3B PRPF8 DYNC1H1 PSMA4 RPL8 THAP1 AURKB CDK7 RRM2 PSMD4 NCBP2 SMU1 SEC13 PDRG1 TSR1 EIF2B3 PSMA2 ISCU CCT4 AIRIM SMC2 RCC1 NEDD1 MED30 NEDD8
MED4 SUPT6H SF3B5 CHAF1B PMPCA LRR1 GEMIN5 POLR1A BUD23 GPN1 TRAPPC3 MIS18BP1 PSMB2 NUP43 ATP6V1F CHMP6 RFC3 KARS1 PELP1 MED8 RPL27 UTP4 U2AF2 NCAPG ATP6V1B2
SUPT5H DTYMK TRRAP TXN QARS1 TBC1D3H PPWD1 GPN2 NHLRC2 DDX41 KIF11 EIF3A RFC2 XPO1 ORC6 PSMD6 SNRPG SFPQ DPH3 MCM5 PUF60 SMC3 INTS11 ARL2 METTL16
UTP15 ERH PSMB5 BORA POLR2E CPSF4 XAB2 CENPW POP5 MMS22L HNRNPK PLK1 INTS9 POLD3 NFS1 RPL32 SRP54 CPSF1 RPS24 ZPR1 TUBGCP2 NOC3L MARS1 ELP5 SNRPD2
COPS3 CDC7 KIF23 TAF6 BRF2 NUDT21 SF3B4 RPL14 PSMC6 MCM7 RPL24 SNAPC3 YKT6 ELP6 RUVBL2 LTO1 COPS6 DHX33 U2AF1 RBM39 ATP6V0B DDX10 RSL24D1 RPL4 FAU
PMF1 PFDN2 DDX49 NOP58 NOP2 TBCB POLR3K SNAPC5 CARS1 SEH1L PSMB4 PRPF38B PSMC3 DTL GINS1 SF3A2 EIF3CL SRSF7 PCBP1 NOL9 SBDS ZNHIT2 HSPA9 NOP10 NOP56
POLR3H RACGAP1 RPS16 RPL10A WBP11 SF3B3 DAD1 PRELID3B WDR82 HAUS5 CDAN1 PPP2R3C SOD1 HARS1 RPS13 EIF4A1 DNAJC17 EIF5A SNRPE GTF2A2 MARS2 GNL2 SNRPB CPSF2 PSMA7
SPC24 POLR2D TNPO3 ATP6V1A EXOSC8 ALG2 RNMT FBL RPS8 WDR18 TOP3A UBL5 IPO11 UBTF CRCP PRIM1 NSF NMD3 NELFB MTOR WDR12 RPS6 CDC20 PSMC5 CDC6
RRP12 TOMM22 NIFK TUBB OSGEP EIF3M SRSF3 MRPL21 TCP1 PRPF31 ECD DUT ALDOA RPA2 RPL7 ECT2 WDR77 RPS15A IARS1 SPC25 TANGO6 HNRNPH1 SNRPA1 CRNKL1 PWP2
SAE1 POLR2C SRBD1 PRC1 CHMP4B POLR3F SRSF11 POLE TRAPPC4 CTDP1 EIF3I RPL19 KIN CKAP5 EMC3 CLP1 ELOB YJU2 CSE1L COPG1 CDT1 CHD4 PABPC1 EIF5 MTREX
SMARCB1 UBA2 SSU72 SSRP1 PSMD3 CHCHD4 XRCC5 ZMAT5 CSNK2B SDE2 TIMM10 YARS2 SEC61A1 PMPCB NDUFS5 PAXBP1 GGPS1 SNRNP25 RPL31 RPL37A KTI12 RBM25 SMG1 CDK9 TIMELESS
SGO1 DCTN6 LSM8 DSN1 GSPT1 VARS1 SMG5 RPL26 CUL2 NACA SPOUT1 SNRNP27 TINF2 WDR75 NAA50 RTTN AURKA INTS3 NSA2 POLD1 RPS25 ANAPC2 GTF2E1 RPS27A DNAJC9
BUB1B IK RPN1 RNPC3 HYOU1 TRIAP1 BYSL WDR5 RPL27A SLU7 PPP4C DDX11 PSMG4 RAE1 EIF3E PRPF38A CEP192 ERCC2 CENPN DDX54 PSMD13 SNRPD3 DDX47 ELL CCND1
PDAP1 CIAO1 TUBG1 SCFD1 RPLP0 PPP2R1A MDN1 RPL18A EXOSC6 PCF11 PRKRA DHX15 CENPK RPA3 PSMD11 PRMT1 CIAO3 TRAIP DHDDS NAA15 ELP3 ANAPC5 SNRPC SUPV3L1 PRPF6
UTP20 LSM3 SLC7A6OS CHMP2A DHPS THOC7 SBNO1 XRN2 INCENP HEATR1 MVK WARS1 PCID2 TAF7 ARCN1 TMED7 RPLP2 RBBP8 PHB1 PCBP2 NOL10 NRF1 POLA2 USP36 TARS2
RPS3 BCLAF1 PRMT5 MFAP1 EIF3B ACTR6 POLR2K SACM1L RPP40 RABGGTA RPAP1 EIF3D UPF2 CWC22 GEMIN6 RSL1D1 RPS19 PLK4 KAT8 RMP64 RPL11 DARS1 HDAC3 KRI1 MNAT1
MCM2 PAK1IP1 TBCD TFRC MCM4 DDX27 MED17 OR4F4 SNRNP70 GTF2E2 HNRNPC SMC4 CENATAC GNB1L CHAF1A GMPS METTL14 CSTF1 MIS18A SLC39A7 AFG2B ARMC7 GARS1 LSM6 SNIP1
POLR2G TONSL TUT1 TICRR SYF2 PSMD1 PPP1R8 NCBP1 EIF1AD EXOSC10 HAUS6 NRDE2 FIP1L1 CNOT3 CCNH TPRKB GINS3 RPL35 GTF3A PRPF4 NMT1 DYNC1I2 GPS1 TPX2 MED1
NUTF2 SNAPC2 INTS6 DCTN5 EXOSC4 RPL17 PDCD11 CLTC RBM8A UQCRC2 CFAP298 RPS17 RRP15 TOMM40 EXOSC2 RPS28 PPIL1 LONP1 LSM7 NAE1 TTI1 PSMC2 ESF1 IPO7 MAD2L1
SRP14 ILF3 KANSL3 SAP18 AFG3L2 PFDN6 RPL3 EIF4A3 SRRM1 SNU13 RPS14 ISY1 EIF3H INTS1 THOC1 MICOS10 SHQ1 AHCTF1 IMP4 CHEK1 EIF4E GRPEL1 RBBP5 UTP3 CINP
SNRNP35 URI1 CDC42 EIF2B2 RPS3A EEF1A1 DNAAF10 TUBGCP4 POLR1B BRIX1 TAF1C GPN3 MED18 COPS5 NPLOC4 INTS5 HSPA5 HSPE1 ATP6V1D CMPK1 SMG6 UPF1 USP8 CCT2 ZNF830
IPO13 PPIL4 GEMIN4 CTNNBL1 RBM28 RPL7A EPRS1 ZBTB11 PGD TARDBP NUP85 EXOSC5 WDR55 UBAP1 SULT1E1 SDHD MCM3AP NUS1 COPZ1 SF3A3 DMAP1 UBA3 H3C15 CUL1 HSPD1
RBMXL1 GTPBP4 PLA2G10 VHL RGPD6 POLD2 NOP14 IMP3 STX5 EXOSC7 TAF5 KNL1 CDIPT SMN2 NXT1 SYMPK NUP205 TOPBP1 CHERP RPS18 PPA1 HAUS4 DDX42 CCDC174 GINS4
CEP43 CDK11A FNTB COPS4 VPS13D UQCRC1 H2BC11 HARS2 SF3B2 RPP14 SF3B1 EAF1 CMTR1 NOC4L MRPS23 GAPDH PPP1R10 BANP CHMP3 ELP1 SUMO2 EBNA1BP2 MRPS11 ALG14 NUP214
THOC3 BRF1 SRSF6 UBE2M TTC27 PNPT1 TSEN2 SRSF1 MED9 NOB1 NUP88 MRPL33 NFYC TMA16 MED7 TBCA ACTR10 KRR1 RPL38 BOP1 TUBGCP5 RPTOR PPAN GRB2 PAM16
NDOR1 BMS1 RPS12 MRPL4 MEPCE TRA2B WDR74 RAD51 RRN3 SUPT16H HMGCS1 TADA3 U2SURP COPS8 POLR2H RFC5 RBM17 NLE1 CYC1 MTPAP POLR2F VIRMA ZC3H8 TFB2M ARFRP1
EXOSC3 ATP6V1C1 ZBTB35 RTF2 PSMD2 TSEN54 RBM48 DCTN2 IARS2 MED6 SRP72 MOCS3 POP1 CIAO2B FASTKD5 TTC1 UFD1 RPL13 AFG2A EP400 HINFP RIOK2 CCNA2 PKM USPL1
RPF2 BRD4 MRPS21 FOXD4 PTPN23 NOP16 FMC1-LUC7L2 ATP6V1E1 TMEM258 NAT10 ESS2 PSMG2 MRPL39 PTCD3 RARS2 PI4KA TRAPPC11 ACTR1A RMI1 NAA20 GFM1 VMP1 TAF8 SEM1 DDOST
YJU2B PLRG1 XPO5 ELAC2 RFT1 NHP2 EIF3G DDX23 TBCC AAMP VPS41 SNRNP40 MRPL43 KRABD5 MIS12 RPL15 ACTR2 TTK GRWD1 TUBGCP3 RPAP2 LETM1 TRAPPC8 MED22 CACTIN
CCDC86 URM1 COX17 RBBP4 MPHOSPH10 RPL23A MAT2A NUP62 RAD17 MRPL45 COA7 INTS4 CENPH LSM5 FBXO5 LSM4 SGF29 METTL3 GMPPB SPCS3 EIF2B1 NUP133 MRPS34 CDC40 WDR7
MED21 RPS27 EFTUD2 RRS1 SASS6 LSG1 ICE2 YEATS4 AQR ABCE1 NVL CWF19L2 ST20-MTHFS VPS18 EXOC3 VPS28 ZNF253 RPL36 CCT8 ACTL6A POLR1E ORC1 NDUFB3 MRPL53 RRP7A
KRAS MRPS16 SPDL1 NCAPD2 THOC5 NCAPG2 PGS1 FDXR LTV1 EFL1 TTI2 PPP1R2 MRPS12 NUBP1 ANAPC1 ORC4 TBL3 TAF2 GTF2H4 CIAPIN1 CLSPN HAUS3 EEF1B2 NAA35 TRAPPC5
DENR UQCRFS1 PAF1 TAMM41 PPP1R11 TAF10 WDR24 SRCAP RPS15 WDHD1 EIF6 CTU2 INTS8 CSTF3 WDR33 LRPPRC RPLP1 FDPS NRBP1 YEATS2 H2BC13 RPE TXNRD1 CAPZB KIF14
PHB2 DDX24 EIF4G1 MRPL10 GBF1 FARS2 MRPS5 ALG1 COX7C ADSL WDR3 ANKRD20A2P RPSA IFITM2 ZNF676 YBX1 OIP5 CDC37 SMNDC1 MRPS25 SENP6 OTOP1 CYCS PRPF3 NUDC
NDUFA11 IPO9 PES1 SEC61G LARS1 ANAPC4 NPAT PPP1R15B PNKP PSMC4 EEF1G TFIP11 MED10 CENPT PET117 POLR1H LENG8 TSG101 TTC4 UTP11 CDCA5 TPR VPS51 CEP131 MMS19
DDX59 NOP9 DCTN3 ICE1 COX5A PSMD12 CCT5 MRPL27 UQCRB EMC1 UBE2I NUP98 GOSR2 ZRANB2 ZCRB1 NDE1 NXF1 SKP1 UTP18 OSTC RPS2 SKP2 INTS7 HIRA DDX51
SRP68 MRPL57 TSPYL5 PPIE ELP2 RPAP3 MVD MRPL14 SUPT4H1 RBM14 XRN1 JAZF1 ZNF407 EARS2 UBE2L3 LARS2 USP5 CHORDC1 TICAM2 COX5B MZT1 CENPA RAD9A MRPS7 MED26
CDC73 MRPS18B LST1 RNPS1 PDCD7 NDUFB6 ZC3H18 DPH6 NELFA RPN2 BDP1 HYPK NOL6 VRK1 RIOK1 MAD2L2 UQCRQ PABPN1 COQ4 ILF2 PTPA SON AP2S1 AQP7 MTG2
MRPS24 DDX18 DDX20 DDX46 TPI1 NFYB DAP3 PGAM1 POLR3C RPS23 PHAX PIK3C3 MRPL54 MRPS6 MRGBP ZNF492 ABHD13 SARS2 SRRT NUP107 MYC RBAK-RBAKDN UQCRH SUGP1 COX15
SKIC8 RPS5 FARSA RTCB SEC16A CRKL KAT5 UBR4 GTF2H3 ATP5F1C DYNLL1 KANSL2 MRTO4 NDUFB4 NOP53 PPIL2 MSTO1 RCL1 PSMG3 DR1 MAGOH MRPS22 TIMM9 MIOS MED28
SRSF10 SPRTN ZNG1B METAP1 GFER CNOT9 DOHH TOP1 NCAPH RPS19BP1 ATR WDR70 CHMP7 MRPL12 ZNF207 PSMB7 WNK1 ACTR8 COPS2 DIS3 NCAPD3 ROMO1 RBM19 OPA1 TPT1
AARS2 BANF1 CPSF3 RFC4 PTBP1 MRPS35 MRPL18 PRPF40A NDUFA6 ISCA2 ISL1 ARIH1 TIPIN GET3 MRPL38 ABCF1 TEX10 INS PSMC1 NCKAP1 DICER1 RBM42 SFSWAP YPEL5 AHCY
SART3 CCNK PRORP HMGB1 MRPL2 PWP1 NDUFS1 POLRMT NOL8 EWSR1 KRTAP4-2 EIF4B SDHB MRPL41 EIF4G2 NUBP2 ATRIP ATF4 TWNK NAA25 COX10 SEPHS2 DNAJA3 VMA12 CDK6
MRPS10 EIF1 TERF2 RPF1 MAX ZNHIT3 CBLL1 BRCA1 ANAPC15 POLR1F KCMF1 MOK VARS2 RTEL1 NDC1 ACIN1 STX18 SLC25A26 SPCS2 MRPL55 MCMBP NUCLEOLIN HNRNPL TOE1 RPL7L1
GABPB1 TGS1 FAM86B1 RAB6A AP2M1 UTP23 MRPL49 SNRNP48 CEP55 NSMCE1 TIMM44 FAM133B SMARCE1 RAD51D SART1 DHX36 ASCC3 MAU2 CCDC59 VPS33A HGS CPSF6 RPL34 ATP5F1D PSMB1
TBCE QRSL1 RPL6 THAP12 SDAD1 MRPS26 PCM1 DNAJC8 EIF3F GOLGA8K PPP1R7 THG1L C9orf78 TADA2B MRPS28 KRTAP5-7 PARS2 SIN3A GSTT2B COASY SNF8 LAMTOR1 GABPA STRIP1 INTS14
CCT6A NSRP1 ZNF816-ZNF321P PRP4K SRP19 LENG1 MIMS1 TXNL4B PNN EIF2B5 RARS1 PELO NOL7 GTF2H2C CRLS1 LAMTOR3 DHX9 MRPS9 CLASRP USP37 HJURP GGTLC2 MCM6 ZNF574 SPTLC1
UNC45A COX6C NOTCH2NLA SRFBP1 EMC7 PREB TMED2 RPP30 FERMT2 SDHC GEMIN7 BCAR1 PHF12 VMA22 COX19 GJA3 MRPL36 REV3L PRRC2A CENPP MRPL20 PPIA IL12RB2 EIF2B4 NUDCD3
SNUPN SETD1A INTS15 CFAP20 PPP1CB NUP35 LAMTOR4 ZBED11 ORC5 ALYREF ANAPC13 NDUFA8 RRP1 SKA3 ATP6V1G1 TSEN34 ATP5MF TRMT5 FAM32A RPL29 TAF1B CEBPZ TIMM23 NPM1 NKAPD1
SPDYE2 CTR9 GTF2A1 YY1 SRRM2 AKIRIN2 GLRX5 MRPL28 GTF2H1 ORC3 GLE1 PKMYT1 PFN1 ATP5F1E GTF3C5 PTPN11 DHFR SCO1 TSFM USP39 PTK2 729574 ANAPC10 RPL28 SINHCAF
MRPL13 MRPL35 ERAL1 PRKRIP1 RPS7 CS TUBGCP6 ZFC3H1 DPPA5 BARD1 NPIPA1 KLC2 AURKAIP1 MYBL2 EXOC5 PPP2CA HMGN2 RAC3 MRPL15 RNF19A TMEM240 DCTN4 EXOC4 POLR3D NOC2L
STIL NDUFAF7 COPE WDR4 TFDP1 NUP160 MRPL34 ATP5F1B TOMM20 MRPS14 NDUFA2 CEP85 MRPS18A KCNE2 BUB1 ZW10 ATP6V1H NDUFB10 KBTBD2 MRPL22 RTRAF ARL4D MYBBP1A NELFCD LINC02875
SUZ12 DDX21 POP7 E4F1 PPP6C NDUFS3 DHX16 UTP25 MRPL16 EDC4 ARPC4 ZBTB17 HAUS8 RPL41 WDR83OS MED19 DDX6 CNIH4 NPEPPS GNL3 LARP1 INTS2 UFM1 MTRNR2L8 VPS35
ATP1A1 USP7 LCE1C FTSJ3 THAP11 CEP135 RINT1 AATF RANGAP1 OST4 MRPL32 NOM1 UBE2J2 LAMTOR2 OR5K2 ZNG1E RAC1 H2AZ1 TUBD1 SSBP3 NOL12 PRDM10 RPS21 NDUFB8 RUMY2
MED31 POP4 GTF2F2 ISG20L2 COG2 CCNB1 NPB ELOVL1 NUP54 NUP155 NDUFA9 TLN1 YAE1 MRPL9 METAP2 MYO1H STON1-GTF2A1L PDCD2 WDTC1 TAF6L CD2BP2 SRPRB CCNL1 CDC26 ELOC
TTF2 SNAPC4 ZNG1C CFDP1 SLC35B1 RBM33 PSMG1 SSBP1 TAS2R10 MYCN PRPF39 MED29 LSM11 HSD17B12 COA5 PFDN1 UBA5 SRPRA COA6 MRPL51 CEP152 CBLN1 AK6 TUBB8 GALP
H2BC14 RSRC2 ZCCHC9 TUBE1 WDR25 AGAP6 TEDC1 SLC25A19 DRG1 MRPS27 POLR3E ZNF687 IFITM3 SUPT20H USP10 KANSL1 COX11 REXO2 HNRNPU RCC1L GATA3 GCN1 RHOQ ASPM LRRC1
TRPM7 KIF18A ZNF468 NDUFS8 TELO2 OR7A17 CTPS1 HNRNPR NOPCHAP1 OR4K1 TIMM13 MRM2 SLC25A3 FDX1 GTF3C6 NDUFAF8 SLC2A1 EXOC7 SF3B6 TADA1 HEATR3 URB2 SRP9 BNIP1 C19orf53
CIT VEZT OR11H1 FBXO47 ALG1L1P FEN1 ATP5PB ZNHIT6 NCAPH2 PCDHA4 PIK3R4 HMGCR WDR46 SURF6 ATP5F1A CAP1 RPP38 XRCC2 HNRNPM UBR5 BTBD9 OR4F21 NUCB1 ERCC3 TMSB10
CAB39 MED27 PSMF1 PCNT RAD51C RTF1 ARGLU1 EEF2KMT PPA2 CHMP1A BRK1 COX18 TEDC2 FAM25G TRMT6 HLA-C COG3 TBP EMC4 XRCC3 PTCD1 DCLRE1B PFDN5 PSMD8 RNF40
CTC1 TBC1D3B E2F6 SKA1 ADAT2 NSMCE3 CHCHD1 MRPL37 RPUSD4 TRIT1 ATMIN H2BC6 SIGLEC14 ZNF559 CLK2 OSBP NOS1AP ACO2 KDM2A NUP153 NSL1 INTS13 GAR1 TRIM49C AHCYL1
OR1D2 EXOC1 RAB4A FLVCR2 CHTF8 HOXC10 KDM8 PPIH EIF2S2 GSDMA NDUFB2 ARGFX PPY GTF3C1 ISCA1 ZNF236 FAF2 JMJD6 PEDS1-UBE2V1 UBE2H KRT17 GOLGA6L1 KRT10 UQCC1 COX4I1
NBPF3 WDR26 HSPA8 PRAMEF6 MRPL44 RNF123 MRPL17 HEMK2 MRPL3 WTAP FOXD4L6 YWHAZ INTS10 SMC6 CFD BCS1L OR1E2 LPA PFAS YTHDF2 SLC9B1 NSD1 MAP1LC3B RBM15 FBLIM1
TREML2 TEN1 SPDYE1 LIN52 TRNAU1AP RNF4 KLHL11 PIK3CA SMARCA4 FNTA BRPF1 UGT2B11 DNM2 POLG2 DHODH RANBP2 PPP1CA NDUFAB1 GADD45GIP1 MBTPS1 SDHAF2 STRAP NOLC1 PTMA CBX1
C11orf65 PYM1 TWF1 PPARGC1B NTF3 POTEG MED20 OR2T33 PDCD6 RPL17-C18orf32 ZFP69B NAPG DPH2 MICOS13 PPP4R2 GOLGA6L6 EP300 NDUFB7 CACNB3 RRP9 SKAP1 INO80 OR4N4 HSCB PDCL
UBE2N MCM3 WDR48 PDCD6IP STAT5A SPATA31A6 DIMT1 TERF1 ASNSD1 SAP130 DOLK MRPL50 NAPA GET1 CDK2 MRPL23 C1D CNOT1 RPRD1B C1QTNF4 ELOF1 BRCA2 LINC03124 EPOP KPNA6
PSME1 10896 NBAS CTBP2 FOXRED1 PAICS HNRNPCL1 SLC25A10 NUDT4 EIF3J DNTTIP2 DNM1L SMG7 METTL1 STN1 GOLT1B OR7A10 COQ5 PYROXD1 C6orf15 LSM10 RPL36AL SLC39A10 UQCC2 DNM1
GPATCH3 MRPL1 GNPDA2 PSAT1 TEFM DPY19L2 ACTB PALM BTF3 COG8 KRT6A UROD DAZAP1 TKT BTAF1 AGAP5 PARN H2AC4 CCT7 SETD5 ZNHIT1 MRPL24 LDHB DDX1 NDUFA10
SHOC2 CPAMD8 CLPS HROB KIF2C BET1 DDX52 KNTC1 ATP5ME LARP4 RNASEH2C MED15 NELFE ZNF763 MSL1 CENPC RBBP6 ARF6 CRIPT TFAM UBQLN4 SETDB1 ZNF317 CRYZ LRRC37A3
NSUN4 PCGF3 ASF1B MAST3 RPL26L1 FPGS CFAP77 FNBP4 MBD3 SOS1 MRPL40 GTF2H2 SULT6B1 CCDC144NL CUL3 NDUFAF3 PDE4DIP UBE2O FGG USP17L5 SLC35G6 PEX1 PPAT LEO1 ERVW-1
PNISR SMG8 ARF4 PPP6R3 TP53RK LDB1 H2AC20 NIPBL RABIF IGF2BP3 RNF20 RBM4 RIF1 NSMCE2 DCPS MLST8 MRE11 MED24 CYFIP1 ARPC2 ACOT12 H2BC4 POU5F1B TRMT10C ELOA3BP
GTF3C2 DROSHA IRS2 PTPMT1 FRG2 MCRS1 CSH2 PRAC1 GOLGA8N SLC16A5 SCRT1 EXOC2 KRTAP5-9 CENPF DCTN1 SMC5 TTC14 SMARCC1 METTL17 ZBTB7A WDR59 MT2A MYT1 PPIAL4D NAF1
NDUFB9 PHOX2A ZYG11B KXD1 EXOC8 KRTAP10-1 PRKCSH PC KMT5A NDUFS2 TMEM167A COQ2 DPH1 CRIPTO H3C13 DBF4 TAF13 COG6 ADNP CDS2 DCAF4 DDA1 DHX38 ATE1 EML2-AS1
SLX9 CEP68 GNAO1 ITGB7 TIMCC CMKLR1 SLC30A9 COX14 GTF2F1 IL18 NR0B2 SARNP HSPA14 ZNF519 HIF1AN DTX2 RPL30 ESCO2 USE1 GAB2 ZFP36L2 HIGD2A EED COXFA4 PPME1
MEX3A CD101 ATP5MG NDUFB5 MEIOC ARPC3 SPATA31A5
